Organism: Homo sapiens
Source: Enrichr library Sciplex Drug Perturbation Signatures 2025
Set type: genes differentially expressed after treatment with a drug or compound
Resource: https://jaspar.elixir.no/

Up-regulated or higher (498):
ABCF1, ABL1, ACACA, ACER3, ACOT7, ACTN4, ACTR3, ACTR3B, ADAM10, ADGRV1, ADNP, AFDN, AFTPH, AGO3, AHI1, AIG1, AK8, ALG8, AMOTL1, ANKLE2, ANTXR2, APLP2, ARHGAP24, ARHGAP35, ARID4B,
ASAH1, ASCC3, ASH1L, ASPM, ATAD2, ATAD5, ATG9A, ATM, ATP2A3, ATXN7L1, AVL9, BABAM2, BAZ1B, BCAP31, BCAS3, BCCIP, BCL2L1, BCL2L13, BCLAF1, BCOR, BICD2, BLTP2, BMP1, BRIP1, BRK1,
BRWD3, BUD23, C2CD3, CALR, CALU, CAMTA1, CANX, CAPNS1, CARHSP1, CAVIN1, CBL, CBX5, CCDC14, CD81, CDH12, CDK5RAP1, CDK6, CDR2, CEBPZ, CENPB, CEP350, CEP83, CEP95, CHCHD3, CHD4,
CHD7, CHD8, CLIC4, CLSPN, CLSTN1, CNOT6, CNST, COL6A5, COPB1, COPB2, COPG2, COX4I1, COX6A1, CREB1, CRK, CSE1L, CSNK1G3, CST3, CTCF, CTNNA1, CTSH, CYRIB, DCAF6, DCAKD, DCTN4,
DDX56, DEK, DEPDC5, DESI2, DGKZ, DGLUCY, DHCR7, DIAPH1, DIDO1, DMWD, DNAH14, DOCK9, DPEP3, DPP8, DR1, DTL, DYNC2I1, E2F3, E2F7, EDEM3, EFL1, EIF1, EIF2AK2, EIF4B, EIF4G1,
EIF4G3, ELAPOR2, ELOVL6, ELP4, EMC1, ENO1, ENTPD5, EPC1, ESYT1, ESYT2, EXOC4, EZH2, FAM13A, FANCA, FANCI, FARS2, FASN, FBXO11, FBXO34, FCGR2A, FGD6, FLNA, FLNC, FLOT1, FNDC3B,
FTH1, FTO, FUS, FUT8, GAB2, GATD1, GCLC, GCNT2, GDI2, GIPR, GLYR1, GMDS, GMPS, GNGT1, GSE1, H3-3B, H4C3, HBA1, HBG1, HERC1, HIC2, HIP1, HMGA1, HMGCS1, HNRNPA2B1,
HNRNPM, HNRNPU, HSDL2, HSPA4L, ICMT, IDE, IFT25, IGF2R, IL16, IMMP2L, INTS1, IQGAP1, IQGAP2, ITPR2, IWS1, JUND, JUP, KANSL1, KARS1, KCNH2, KCNQ5, KIF13A, KIF2A, KLHDC10, KLHL22,
KLHL8, KMT2A, KPNA6, KRT18, KRT19, LAMP2, LAPTM4B, LARS1, LMBR1, LOC112694756, LONRF2, LRCH3, LSM14A, LSM7, LUC7L, MACF1, MAP4K3, MAP4K4, MAPK6, MAPK8, MARCHF7, MARK3, MAX, MCM10, MCM4,
MEAF6, MED15, MEIS2, METAP1, MFHAS1, MFSD12, MFSD8, MICALL2, MICU1, MIDEAS, MIER1, MKLN1, MLXIP, MRPL30, MRPS35, MSH2, MSH6, MSL1, MTA3, MTCH2, MTHFD2, MTHFR, MTR, MUSK, MYADM,
MYB, MYL4, NAPG, NASP, NBAS, NCAM2, NCOA1, NCOA2, NDUFAF6, NEK7, NF1, NFATC3, NFE2L2, NFIA, NLK, NMU, NOL4L, NOL8, NPAT, NR2F2, NSD2, NSMCE2, NUCB1, NUDT3, NUP155,
NUP188, NUP42, NVL, OGA, P4HB, PA2G4, PABPC1, PARD3, PARD3B, PAXBP1, PCBD2, PCGF6, PCM1, PCYOX1, PDE3B, PDSS2, PFN1, PGPEP1, PHACTR2, PHF19, PHF6, PHGDH, PIGB, PLCB1, PLEC,
PMEPA1, POFUT3, POGLUT3, POLA1, POLA2, POLR2B, POLR2L, POLR3A, POTEF, POU2F1, PPIE, PPP1R9B, PRDX1, PRDX5, PRIM2, PRKAR2B, PRKCI, PRKDC, PROC, PRPF38A, PRRC2C, PSD4, PSMC2, PSMD12, PSMD4,
PTH2R, PTP4A2, PTPN1, PUS7, R3HDM2, RABGAP1L, RAD54L, RANBP1, RAP1B, RBBP6, RBM14-RBM4, RC3H1, RCC1, RDX, REEP5, RELCH, REST, RHOBTB3, RIOK3, RNASE1, RNF138, RNF38, RPL13A, RPL14, RPL15,
RPL3, RPL4, RPLP2, RPRD1A, RPS14, RPS23, RPS4X, RPS6KC1, RPTOR, RRN3, RSF1, RSU1, RTCB, RTF2, RYR1, SAMD4B, SAMTOR, SARAF, SASH1, SASS6, SCD, SDCCAG8, SDF2, SEC13, SEC61A1,
SELENOS, SELENOT, SENP7, SEPTIN7, SERP1, SERPINB6, SERTAD2, SESN1, SFTPA2, SFXN1, SH3BGRL, SIK3, SIN3A, SLC13A3, SLC19A1, SLC1A5, SLC20A2, SLC25A21, SLC2A13, SLC35F2, SLC35F5, SLC44A5, SLC6A4, SLC6A6, SMARCA5,
SMC6, SMG6, SNAP29, SNW1, SORCS1, SORT1, SOS1, SPATS2, SPPL2A, SPTBN1, SRRM1, SRRM2, SRSF11, SSB, SSBP2, ST3GAL2, ST3GAL3, ST6GAL1, STAT5B, STAU2, STEAP1B, STIM1, STRIP2, STT3B, STX16,
STX8, STXBP5, SUPT16H, TAB2, TAF3, TAGLN2, TAX1BP1, TBC1D22B, TCF7L2, TELO2, TEX15, THOC2, TLN1, TMEM117, TMEM120B, TMEM164, TNRC18, TNRC6B, TOP6BL, TOR1AIP2, TRAM2, TRAPPC9, TRIM28, TRIM66, TRMT2A,
TRPS1, TSC22D2, TSLIG1, TTC28, TTLL10, TUBA1B, TUBGCP5, TXNDC12, TYMS, UBC, UBE2D2, UBE2E3, UBE2K, UBE2L3, UBE4B, UBL4A, UBR4, UBTF, UNC13D, UPF2, URI1, USP28, USP9X, VCL, VCP,
VMP1, VPS54, VRK1, WAPL, WASF2, WDFY3, WDR37, WDR4, WDR44, XPO6, YARS1, YWHAZ, ZER1, ZFAND6, ZFPM2, ZFTRAF1, ZMPSTE24, ZNF146, ZNF217, ZNF398, ZNF592, ZNF791, ZNHIT1

Down-regulated or lower (498):
SRPK2, DBT, MED13, FBXO42, EXT1, OLA1, DSTYK, ARIH1, FGF13, SCARB1, GAPVD1, RAP1A, ZMYND8, ANP32B, CCAR1, INTS6, BZW2, PKM, GALNT15, RSRP1, MAPKAPK2, ABHD2, CRKL, NAP1L1, PAN3,
TNFRSF1B, TGFBR3, RPS5, RESF1, PUM2, ASXL2, TRRAP, SGMS1, WDR43, SLC25A37, CSNK2A2, G2E3, NCOA3, BAZ1A, TRIM24, MSI2, DNM1L, CALN1, CEP170, KIAA1958, EML2, ABHD5, DOCK11, NAA15, NFXL1,
XPC, CLNS1A, LYN, NPM1, ARL15, GABPB1, UPF3A, NUP153, ADGRE2, DLG1, TAF1D, NCAPD2, CD2AP, ALDH1A2, TIAM2, MED14, PDE8A, SAFB, AP3B1, TJP1, GALNT2, PPHLN1, TIMP1, CDK13, BID,
AFG1L, PICALM, WAC, FAM13B, MACO1, TM7SF3, KIF2C, SEC22A, GOLGA4, LRRC8B, ELF2, XXYLT1, UQCC1, JARID2, BRAF, GOLPH3L, ZNF407, SMAD3, UBE3D, QRICH1, IGF2BP3, ECI1, AKAP9, SENP5, SMARCA4,
MTMR9, MLLT10, LTBP1, RAPGEF1, GNPDA1, IKBKB, ZXDC, PIP4K2A, MYO18A, SACK1D, PPP6C, DENND1A, OSBPL3, ZMYM5, RB1, UBAC1, CSPP1, SDHA, NRDC, ANK3, CDC25C, DHCR24, BBX, GLYAT, ZNF367,
DDX39B, BICD1, XRCC5, DYNC1H1, RBFOX2, WTAP, STK38, UBE2H, HSP90AB1, NME7, ECD, CPEB1, USP15, ITFG1, GGA2, UNKL, ATP5F1C, HSPG2, CMTM4, PDPR, RLF, PIEZO1, ANKRD13C, STRN3, LCOR,
NFX1, POLG2, TMEM41B, KMT2C, KIF20B, KAZN, PHYKPL, PRKCA, ATF7IP2, ATXN2, R3HDM1, NR2C2, FAM178B, PCDHB16, DNAJB6, PSMD5, CTNNB1, ABCC5, CKAP5, TAC4, FAAP20, TFDP2, AGAP1, UBA6, SEPTIN9,
MRPS31, PPP4R3A, ERI3, ZCCHC7, KDM4C, UBE3A, SUMF1, FHIT, ANXA4, FRYL, SLC25A2, EIF3B, TCOF1, UBP1, RTN4, LRP12, NUP160, DNAJC7, DNM2, GPATCH4, STAG2, UBAP2L, CERS6, PRKAR1B, TESK2,
TRNT1, TGFB1, COX7A2, PSMD8, HECTD4, KIF14, PAIP2, KHDRBS1, ASPH, KNL1, CNOT4, CCNL2, DPF2, FDPS, LARP4B, RAB11FIP1, ACSS2, SLC25A15, HNRNPR, ANAPC5, PPARD, FXN, HPCAL1, FAM135A, RAB11A,
NDUFS5, SEC31A, ZNF207, JMJD1C, FYCO1, PANK3, KDM2A, RIC1, ST8SIA6, VKORC1L1, CELF1, SAMSN1, COG5, RUSC2, CLIC1, ELP2, AATF, PCDH9, PSMA1, STX2, NFE2, ARID1B, ARL8B, TNIK, MOB1B,
GAPDH, UBR3, DYRK1A, CDC27, RPRD2, EXPH5, PRKRIP1, COA1, FBXL13, TOP3B, AKAP11, TMEM135, RICTOR, TET3, SF3A3, RPL28, GTF2I, CDC14A, ACO2, PPP2R2A, SLCO2B1, SH2B3, GNAS, ANKRD17, TYW1,
SCAMP3, BACH2, FAM222B, ZCCHC10, SQLE, PGRMC2, AAK1, GFPT1, COPS2, UVRAG, DNAJC9, RPL23A, LRBA, ERBIN, GCLM, ARHGAP21, MAPKAP1, ATP1B3, AHCYL1, UBAC2, HSPA5, EIF4E, CHD1, NAA25, NPTN,
PTBP3, ABL2, EIF2AK1, PARN, CRLF3, EVL, NPC1, MAPK1, DNAJC8, RNF111, CCDC57, RIPOR3, VPS13D, FAR1, MMS22L, EMSY, OSBPL9, SRP72, ANO10, ZBTB38, CEP290, COMT, TNFRSF10B, SIPA1L1, INSIG1,
KDM5B, GFOD1, PXDN, RPL7A, TLK1, TCF12, LRRFIP1, CLASP1, DROSHA, SESN2, GON4L, AK1, CDCA2, BTBD7, MZT2A, CCDC6, SPG11, HECTD1, DIP2B, CSDE1, RCOR1, MITF, ATP6V0A1, PTPRA, RBMX,
RPS29, CTBP2, KRIT1, ARHGEF6, TEAD1, MFSD11, PKN2, RAP1GDS1, USP20, CLIP1, WDR45B, FCHSD2, RPL8, PRC1, SS18, SCAF11, HBE1, ABHD3, OSTC, TAF15, YME1L1, SLC2A3, METTL15, GPATCH8, BLVRB,
NDC1, EPB41, PHC3, ELOF1, ATP2B1, ABCC4, DLGAP3, ZFYVE9, TAPBP, UBN2, KMT2E, TOP1, LRRFIP2, CYTH3, DCAF10, SETD5, PPP1R12A, GLG1, GRB2, IGF2BP2, CHST11, MECR, RELN, EFR3A, MCPH1,
OSBPL8, HP1BP3, ADIPOR2, PPP4R2, PLCD1, RHD, FBXW7, PTBP2, CDK19, TMPO, TFPI, DNMT3B, PRR16, TFR2, USP34, KRT8, CR1L, JAK1, H2BC11, TRA2A, RPS6KA5, RNF168, HYCC1, MRPL13, CHD9,
PDPK1, ACSM3, PPP1R21, MKI67, SFPQ, EXOC6, KDM3B, GORASP2, RPS27A, DYNC1I2, TENM1, SHTN1, RAB3GAP1, LARS2, KDM5A, YES1, SMYD3, ZFPM1, NDUFS1, MYO6, PTPN7, F2RL3, N4BP2L2, RNF216, ANKS1A,
ZUP1, ADGRB3, ELOVL5, SEH1L, EXOC2, OTUD7B, AHDC1, ESRRB, MYO1D, MTHFD1L, ARFGEF1, LYRM4, RALY, NAV1, CPED1, SECISBP2L, SRPK1, ACSL3, TOR1B, DCP1A, SPAG9, BRWD1, GSK3B, ATP6V0A2, CREB5,
HSP90AA1, RASSF3, ATP2A2, RNF213, WRN, PHF12, MBTD1, AKR1A1, YY1, YAF2, RAB7A, PIGU, CORO2A, WNK1, MRPS16, ARL5A, RHAG, STAT6, USP24, TOP2B, RAB2A, RPS8, MEIOB

Set: K562 FEDRATINIB 10NM 24H
